Organism: Homo sapiens
Source: Harmonizome dataset LINCS L1000 CMAP Signatures of Differentially Expressed Genes for Small Molecules
Set type: small molecule perturbation
Association: gene-small molecule associations by differential expression of gene following small molecule perturbation
Measurement: gene expression by L1000 assay

Increased expression (16):
- ACSL3 (acyl-CoA synthetase long chain family member 3)
- AK4 (adenylate kinase 4)
- CAST (calpastatin)
- COL11A1 (collagen type XI alpha 1 chain)
- DDIT4 (DNA damage inducible transcript 4)
- DLK1 (delta like non-canonical Notch ligand 1)
- DUSP4 (dual specificity phosphatase 4)
- EFCAB14 (EF-hand calcium binding domain 14)
- F5 (coagulation factor V)
- LDLR (low density lipoprotein receptor)
- LRRFIP1 (LRR binding FLII interacting protein 1)
- MMP1 (matrix metallopeptidase 1)
- PDGFC (platelet derived growth factor C)
- SERPINA5 (serpin family A member 5)
- THBS1 (thrombospondin 1)
- TSPYL5 (TSPY like 5)

Decreased expression (13):
AGT FASTKD5 MBP OLFM4 SCNN1A CCDC86 ID4 1060P11.3 IGKV1-5 SRGN EFEMP1 CXCL13 IGLV2-23

Gene list: BRD-K50866992_tropisetron hcl_VCAP_24.0_h_10.0_um
